# BRD-K22503835_-666_A375_6.0_h_10.0_um

Organism: Homo sapiens
Source: Harmonizome dataset LINCS L1000 CMAP Signatures of Differentially Expressed Genes for Small Molecules
Set type: small molecule perturbation
Association: gene-small molecule associations by differential expression of gene following small molecule perturbation
Measurement: gene expression by L1000 assay

Increased expression (154):
1060P11.3, A2M, AAMDC, ACAD8, ADA2, ADAM9, ADGRF5, ALDOC, ALOX5, ALOX5AP, ANKMY2, ANKRD46, AQP1, ARHGAP25, ARHGAP29, ARL4C, ARMCX2, ATF3, AZGP1, BNIP3L, BZW2, CALM1, CAMK2G, CAMK2N1, CAPG,
CCNA1, CDH1, CDKN1A, CDKN1C, CETN2, CHI3L1, CITED2, CLIC5, CLU, CORO1A, CTSW, CYB5R1, CYFIP2, DBI, DHCR7, DLK1, DNAJB1, DOK5, DSTN, EAF2, ECHDC3, EFHD1, EIF5A, ENAH, EPAS1,
EPHX1, EZR, FADS3, FDFT1, FGFR3, FGG, FN1, FOXO4, G6PD, GADD45B, GALC, GALNT3, GCH1, GLRX, GNAS, GPD1L, GSDMB, GSN, GUK1, H1-2, HBB, HEBP2, HGF, HMGCS1, HMOX1,
HSP90B1, HSPA1A, HSPA6, IDH1, IDH2, IDI1, IER5, IFI44L, IFI6, IFIT1, IGFBP5, IL17RB, IRF7, ISG15, ITM2A, ITM2C, LAMP2, LDOC1, LGALS3, LPIN1, MAPKAPK2, MAPRE2, MARCHF2, MGST3, MMP1,
MOSPD1, MSMO1, MT1X, MTUS1, MX1, NARF, NDRG1, NEU1, NHERF1, PAPSS2, PBXIP1, PEG10, PFKFB3, PHKG2, PLA2G15, PLIN2, PPP1R16B, PPP1R3C, PTGER4, PTP4A3, RAB11FIP1, RAD9A, RGS16, RGS2, ROGDI,
RPS6KA2, RUBCNL, S100P, SAT1, SC5D, SCGB1D2, SCGB2A1, SCPEP1, SERPINI1, SLC1A1, SLC9A6, SRGN, SST, STIMATE, TAX1BP1, TFRC, TIMP3, TM7SF2, TNFSF10, TSPAN13, TSPAN7, TUBA4A, TUFT1, TYROBP, UCP2,
VAMP1, WFS1, WIPI1, YPEL5

Decreased expression (134):
- ABCE1 (ATP binding cassette subfamily E member 1)
- ACP6 (acid phosphatase 6, lysophosphatidic)
- ACTN1 (actinin alpha 1)
- ADO (2-aminoethanethiol dioxygenase)
- ADORA2B (adenosine A2b receptor)
- AKAP8 (A-kinase anchoring protein 8)
- ALDH1A3 (aldehyde dehydrogenase 1 family member A3)
- ALDH3A1 (aldehyde dehydrogenase 3 family member A1)
- ALDH5A1 (aldehyde dehydrogenase 5 family member A1)
- ANP32A (acidic nuclear phosphoprotein 32 family member A)
- ANP32B (acidic nuclear phosphoprotein 32 family member B)
- AP1S2 (adaptor related protein complex 1 subunit sigma 2)
- APOBEC3B (apolipoprotein B mRNA editing enzyme catalytic subunit 3B)
- ATF1 (activating transcription factor 1)
- ATF5 (activating transcription factor 5)
- ATP13A3 (ATPase 13A3)
- AURKA (aurora kinase A)
- BEX1 (brain expressed X-linked 1)
- CBR3 (carbonyl reductase 3)
- CCNA2 (cyclin A2)
- CNR1 (cannabinoid receptor 1)
- CXCL8 (C-X-C motif chemokine ligand 8)
- CYFIP1 (cytoplasmic FMR1 interacting protein 1)
- CYP1B1 (cytochrome P450 family 1 subfamily B member 1)
- DCLK1 (doublecortin like kinase 1)
- DCTD (dCMP deaminase)
- DDB2 (damage specific DNA binding protein 2)
- DDX39A (DExD-box helicase 39A)
- DKK1 (dickkopf Wnt signaling pathway inhibitor 1)
- DUSP4 (dual specificity phosphatase 4)
- DUT (deoxyuridine triphosphatase)
- ECPAS (Ecm29 proteasome adaptor and scaffold)
- EIF2S3 (eukaryotic translation initiation factor 2 subunit gamma)
- EMG1 (EMG1 N1-specific pseudouridine methyltransferase)
- EREG (epiregulin)
- EXOSC4 (exosome component 4)
- F12 (coagulation factor XII)
- FAM216A (family with sequence similarity 216 member A)
- FHL2 (four and a half LIM domains 2)
- FKBP11 (FKBP prolyl isomerase 11)
- FLT3 (fms related receptor tyrosine kinase 3)
- FOSL1 (FOS like 1, AP-1 transcription factor subunit)
- GALNT7 (polypeptide N-acetylgalactosaminyltransferase 7)
- GOSR1 (golgi SNAP receptor complex member 1)
- GPX2 (glutathione peroxidase 2)
- GRWD1 (glutamate rich WD repeat containing 1)
- GSAP (gamma-secretase activating protein)
- HMGA2 (high mobility group AT-hook 2)
- HOXA10 (homeobox A10)
- HOXB7 (homeobox B7)
- HOXC6 (homeobox C6)
- IGF1R (insulin like growth factor 1 receptor)
- IGF2BP2 (insulin like growth factor 2 mRNA binding protein 2)
- IGFBP6 (insulin like growth factor binding protein 6)
- IRS2 (insulin receptor substrate 2)
- JADE2 (jade family PHD finger 2)
- KEAP1 (kelch like ECH associated protein 1)
- KIF14 (kinesin family member 14)
- KLF9 (KLF transcription factor 9)
- KPNB1 (karyopherin subunit beta 1)
- KYNU (kynureninase)
- LAMB1 (laminin subunit beta 1)
- LAMC1 (laminin subunit gamma 1)
- LCMT2 (leucine carboxyl methyltransferase 2)
- LUC7L3 (LUC7 like 3 pre-mRNA splicing factor)
- MAFF (MAF bZIP transcription factor F)
- MARCKS (myristoylated alanine rich protein kinase C substrate)
- MCTP1 (multiple C2 and transmembrane domain containing 1)
- MICALL1 (MICAL like 1)
- MLLT11 (MLLT11 transcription factor 7 cofactor)
- MOK (MOK protein kinase)
- MSL1 (MSL complex subunit 1)
- NBN (nibrin)
- NCOR2 (nuclear receptor corepressor 2)
- NFKBIA (NFKB inhibitor alpha)
- NLGN4X (neuroligin 4 X-linked)
- NRIP1 (nuclear receptor interacting protein 1)
- NRN1 (neuritin 1)
- NSMAF (neutral sphingomyelinase activation associated factor)
- NUP62 (nucleoporin 62)
- OBSL1 (obscurin like cytoskeletal adaptor 1)
- PARP2 (poly(ADP-ribose) polymerase 2)
- PAXIP1 (PAX interacting protein 1)
- PGLS (6-phosphogluconolactonase)
- PIGP (phosphatidylinositol glycan anchor biosynthesis class P)
- PIR (pirin)
- PLAC8 (placenta associated 8)
- PLK1 (polo like kinase 1)
- PRR7 (proline rich 7, synaptic)
- PRSS23 (serine protease 23)
- PTPN12 (protein tyrosine phosphatase non-receptor type 12)
- PTPRZ1 (protein tyrosine phosphatase receptor type Z1)
- RAB13 (RAB13, member RAS oncogene family)
- RAD23B (RAD23 nucleotide excision repair protein B)
- RCN1 (reticulocalbin 1)
- RFX5 (regulatory factor X5)
- RPP25 (ribonuclease P/MRP subunit p25)
- RRS1 (regulator of ribosome synthesis 1)
- SERPINB2 (serpin family B member 2)
- SINHCAF (SIN3-HDAC complex associated factor)
- SLC25A15 (solute carrier family 25 member 15)
- SLC25A46 (solute carrier family 25 member 46)
- SMAD3 (SMAD family member 3)
- SMAGP (small cell adhesion glycoprotein)
- SPRY2 (sprouty RTK signaling antagonist 2)
- STARD13 (StAR related lipid transfer domain containing 13)
- STAT6 (signal transducer and activator of transcription 6)
- SUMO3 (small ubiquitin like modifier 3)
- SUV39H1 (SUV39H1 histone lysine methyltransferase)
- SYNCRIP (synaptotagmin binding cytoplasmic RNA interacting protein)
- TCERG1 (transcription elongation regulator 1)
- TCF12 (transcription factor 12)
- TCN1 (transcobalamin 1)
- TGFBI (transforming growth factor beta induced)
- TIMM13 (translocase of inner mitochondrial membrane 13)
- TIMM9 (translocase of inner mitochondrial membrane 9)
- TLCD3A (TLC domain containing 3A)
- TMF1 (TATA element modulatory factor 1)
- TMPO (thymopoietin)
- TNC (tenascin C)
- TP53 (tumor protein p53)
- TRIM44 (TRIM family member 44)
- TSEN2 (tRNA splicing endonuclease subunit 2)
- TSPAN8 (tetraspanin 8)
- TUBGCP3 (tubulin gamma complex component 3)
- UBE2E3 (ubiquitin conjugating enzyme E2 E3)
- USP1 (ubiquitin specific peptidase 1)
- USP22 (ubiquitin specific peptidase 22)
- USP7 (ubiquitin specific peptidase 7)
- UTP14A (UTP14A small subunit processome component)
- VCAN (versican)
- YRDC (yrdC N6-threonylcarbamoyltransferase domain containing)
- ZC3H4 (zinc finger CCCH-type containing 4)
- ZHX2 (zinc fingers and homeoboxes 2)
